Organism: Homo sapiens
Source: Enrichr library LINCS L1000 Chem Pert
Set type: genes differentially expressed after treatment with a drug or compound
Resource: https://clue.io/

Up-regulated or higher (34):
ABCC6, AKT1, ALG8, AMDHD2, APOE, ARHGAP19, ARHGAP22, ATP8B4, CDKN2D, CLCN7, CUL5, DNAJB2, FLJ42627, FOXC2, FOXG1, GHR, GYS1, ITGA4, ITGA7, ITGA8, KLK13, NPRL3, NR1H2, PPIL2, PPP6R1,
PRCP, PRKX, PSMB8, RAD50, SOS2, TAF1A, TCP11L1, TLR5, WSB1

Down-regulated or lower (15):
- ASGR2 (asialoglycoprotein receptor 2)
- HERC6 (HECT and RLD domain containing E3 ubiquitin protein ligase family member 6)
- CD8B (CD8 subunit beta)
- FEV (FEV transcription factor, ETS family member)
- NTRK2 (neurotrophic receptor tyrosine kinase 2)
- CLN8 (CLN8 transmembrane ER and ERGIC protein)
- ARHGAP15 (Rho GTPase activating protein 15)
- COG7 (component of oligomeric golgi complex 7)
- PSMA7 (proteasome 20S subunit alpha 7)
- TSEN2 (tRNA splicing endonuclease subunit 2)
- WNT6 (Wnt family member 6)
- CASP2 (caspase 2)
- TXNDC9 (thioredoxin domain containing 9)
- CHRNA4 (cholinergic receptor nicotinic alpha 4 subunit)
- ACADL (acyl-CoA dehydrogenase long chain)

Gene list: CPC012 ASC 24H-BRD-K82837433-10.0
